Gene set: BA-29-OX17_0.01uM
Species: Homo sapiens
Database: Harmonizome dataset NIBR DRUG-seq U2OS MoA Box Gene Expression Profiles
Description: Dose=0.01uM, 2-(Ethylamino)-1-[4-[5-methoxy-2-methyl-4-[[4-(2-propan-2-ylsulfonylanilino)pyrazolo[1,5-a][1,3,5]triazin-2-yl]amino]phenyl]piperidin-1-yl]ethanone, ALK Inhibitors targeting ALK (Novartis, 68256560)
Link: https://pubchem.ncbi.nlm.nih.gov/compound/68256560
Set type: drug perturbation
Association: gene-drug perturbation associations by differential expression of gene following drug perturbation
Measurement: gene expression by RNA-seq

Increased expression (1):
- EEF1D (eukaryotic translation elongation factor 1 delta)
